Organism: Rattus norvegicus
Source: Enrichr library TG GATES 2020
Set type: genes differentially expressed in rat or human cells and tissues after a compound
Resource: https://toxico.nibiohn.go.jp/english/

Genes (60):
- Abcc3 (ATP binding cassette subfamily C member 3)
- Abcg2 (ATP binding cassette subfamily G member 2)
- Acot4 (acyl-CoA thioesterase 4)
- Acsm2 (acyl-CoA synthetase medium-chain family member 2)
- Agxt2 (alanine-glyoxylate aminotransferase 2)
- Akr7a3 (aldo-keto reductase family 7 member A3)
- Aldh1a1 (aldehyde dehydrogenase 1 family, member A1)
- Aldh1a7 (aldehyde dehydrogenase family 1, subfamily A7)
- Ammecr1l (AMMECR1 like)
- Arrdc2 (arrestin domain containing 2)
- Bambi (BMP and activin membrane-bound inhibitor)
- Bbs2 (Bardet-Biedl syndrome 2)
- Brcc3-ps7 (BRCA1/BRCA2-containing complex, subunit 3, pseudogene 7)
- Btg2 (BTG anti-proliferation factor 2)
- Ca3 (carbonic anhydrase 3)
- Cd163 (CD163 molecule)
- Cd5l (Cd5 molecule-like)
- Cimap1b (ciliary microtubule associated protein 1B)
- Cryl1 (crystallin, lambda 1)
- Csrp1 (cysteine and glycine-rich protein 1)
- Ctla2a (cytotoxic T lymphocyte-associated protein 2 alpha)
- Cxcl13 (C-X-C motif chemokine ligand 13)
- Cyfip2 (cytoplasmic FMR1 interacting protein 2)
- Cyp1a1 (cytochrome P450, family 1, subfamily a, polypeptide 1)
- Cyp1a2 (cytochrome P450, family 1, subfamily a, polypeptide 2)
- Dpm1 (dolichyl-phosphate mannosyltransferase subunit 1, catalytic)
- Dpp6 (dipeptidyl peptidase like 6)
- Duoxa1 (dual oxidase maturation factor 1)
- Fbxo33 (F-box protein 33)
- Fmo5 (flavin containing dimethylaniline monoxygenase 5)
- Gcnt2 (glucosaminyl (N-acetyl) transferase 2)
- GM13377
- Gsta3 (glutathione S-transferase alpha 3)
- Hnrnpu (heterogeneous nuclear ribonucleoprotein U)
- Jun (Jun proto-oncogene, AP-1 transcription factor subunit)
- Meox2 (mesenchyme homeobox 2)
- Mgst2 (microsomal glutathione S-transferase 2)
- Mrpl50 (mitochondrial ribosomal protein L50)
- Mt2 (metallothionein 2)
- Myc (MYC proto-oncogene, bHLH transcription factor)
- Pdzph1 (PDZ and pleckstrin homology domains 1)
- Pklr (pyruvate kinase L/R)
- PLAC9A
- Ptgis (prostaglandin I2 synthase)
- Rhob (ras homolog family member B)
- Rnf152 (ring finger protein 152)
- Sall1 (spalt-like transcription factor 1)
- Slc22a8 (solute carrier family 22 member 8)
- Slc28a2 (solute carrier family 28 member 2)
- Slc6a6 (solute carrier family 6 member 6)
- Smim22 (small integral membrane protein 22)
- Stac3 (SH3 and cysteine rich domain 3)
- Stx17 (syntaxin 17)
- Tmed9 (transmembrane p24 trafficking protein 9)
- Tmem123 (transmembrane protein 123)
- Tmem9 (transmembrane protein 9)
- Tpm2 (tropomyosin 2)
- Tsx (testis specific X-linked gene)
- Ugt2b (UDP glycosyltransferase 2 family, polypeptide B)
- Ugt2b34l1 (UDP glucuronosyltransferase 2 family, polypeptide B34 like 1)

Gene list: 14d PPL
